Set: CPC014 HCC515 6H-s1014-10.0
Species: Homo sapiens
Database: Enrichr library LINCS L1000 Chem Pert
Set type: genes differentially expressed after treatment with a drug or compound
Resource: https://clue.io/

Up-regulated or higher (40):
AAGAB, ANKRD36BP2, IGHM, E2F1, DRD1, GINS2, DNAH3, GNL3L, DUSP2, CYTH1, OXCT1, FZD2, ELK4, BATF, CLPX, GLRX, CD4, ABI2, DSG2, CA12, CBFA2T2, ARHGAP28, TRIM13, ARMH3, DSP,
RRP1B, CD86, GINS3, KRIT1, RBM8A, WASF3, CYP1A2, CLEC16A, MAB21L1, FBXL12, DLGAP4, NAXD, B4GALT3, LRTM1, DUSP7

Down-regulated or lower (57):
ASAP2, CLOCK, TCEA2, ABCA5, NALF1, AKR1C1, ABCC6, EMC7, ATP2C1, AMACR, ANXA11, CCNF, DRAM1, RAC2, CLDN7, ITGB5, BHLHE40, HFE, HDAC6, LOX, FGF5, ATP2B1, SMNDC1, LDB3, DPF2,
ATP6V1D, ACSBG1, HNRNPAB, NSUN6, BRD4, FBXO9, AKR1B1, BBIP1, ATXN2L, EDDM3B, HLA-DMA, CPNE6, CEP164, SH3BP5, PHKB, FAM149B1, DNAL4, ITGB6, CEP85, AQP1, CDC40, BCL2L10, CLN8, SLC2A6, FAM153A,
GABRR2, HLA-DRA, CA4, CTNNA1, LINC01565, EHMT1, CEP131
